WDR82
Homo sapiens, CM4AI KOLF21J CRISPRi Gene Perturbation Atlas, Harmonizome

Up-regulated genes (326):
RNF224, PPP3CB, GFI1B, DHH, SCN3A, TMEM116, GNLY, CLEC2A, KCND3, TMTC1, RD3, SULT6B1, GFY, SDSL, MUC20, GPR157, UBA52, MISP3, TRDN, WDR18, STRIP1, PP2D1, PATL1, TRIP13, ZNF793,
PCDHA13, ADH6, MCCD1, ZNF846, GOLGA6A, ZNF625, MAPK10, FNDC1, PNLIPRP1, SHISA3, ERFL, SUSD2, FBRSL1, PLAAT4, HIVEP3, SF1, RUFY3, ODAD1, WNT5A, CD300A, UTS2B, ADAM18, SATB2, ANKRD31, FGF7,
TRRAP, SLC26A7, MS4A5, PDZRN4, GORAB, ELAVL4, BNIP2, LOC124906010, CXCR2, AMOTL1, BLCAP, CITED1, GPR146, LYPD5, ELMOD1, LRRC56, RIIAD1, DVL2, CYP4A22, AARS2, LDHC, COX8C, NAB2, PTGER3, CDK20,
CAPNS2, MST1R, BORCS8, BTLA, FRMPD2, DDB2, PLCD4, ABTB1, CPNE8, OR2A5, TBX15, ARMC12, NTRK3, SCRT2, TMEM132D, ASB9, GRXCR1, FAM240A, BMPR1B, CCDC9B, PTH2, CLCNKA, KCNK7, CEBPE, H4C8,
ZNF492, GPR20, TBCEL, ZMYND10, ACKR3, SRPK3, COPZ2, PNMA6F, TCAP, SH2D1B, POPDC2, RDH8, TMEM31, CRLF2, ZNF608, ABCA9, CDYL, ARHGEF2, GNG8, MMP16, DCLK3, CHODL, CARD6, BTG4, PAX8,
UCP2, KHDC1L, GLIPR1, AMBP, ARSI, ACAD11, CTSS, TNFSF10, IKZF4, CETN1, MAP3K1, SOS2, CRTAM, FAM241A, NRROS, TRPC5OS, C11orf68, TRMT61A, CIB4, NIPSNAP3B, ACOT1, NOTUM, SKAP2, NHLRC1, SLC9A4,
TENT5C, GJD2, APOBEC4, CARD18, UGT1A8, INTS9, KCNJ10, PRAM1, GATA3, ZPLD1, FAM199X, CHRM1, CFHR5, TCP10L, CCDC83, GLIPR2, FGF10, PEAK3, RIMBP2, RASL11A, NLRP9, EGR2, ZIC4, SCFD1, MAGEB3,
CACNG8, CNTFR, EOLA2, USP50, PCSK5, SMYD1, NCOR2, SH2D6, OAS1, MUCL3, SNRNP27, KCNJ9, MROH5, MR1, TTR, GSTT2B, EBF3, OR2AG2, BORCS7, ARID1B, PTPRC, WAC, SERPINA10, WDR64, UCP1,
ASAH2, FAM3D, EXOSC10, LTBP2, DPYSL3, CAPN8, KLRK1, GSDMC, ZNF750, UBE2QL1, SDR39U1, STON1, TMEM184A, GABRR1, TP53BP2, GPD1L, FABP1, VWC2, RORC, POU2F3, POLM, CNTN6, HHAT, NANOS3, SPDEF,
TARDBP, AVP, SLC8A3, POTEJ, LBX2, TMPRSS15, ISLR, SOX1, KLKB1, FAM13B, ECT2, IGF2, TYRP1, ARMCX4, RFPL3, CES4A, RNF122, OVGP1, PTPN4, C3AR1, CD27, OTOR, HSF1, GTF2A1L, MIA2,
TMPRSS11A, SCAMP3, DAW1, ERFE, ZEB2, IL9R, NR1I3, TMEM98, LRRC71, RPL4, UTS2, SLC28A1, CIITA, STK11, S100A2, HNRNPM, FAM86B2, CD8A, GNG2, ANKRD65, HSPBAP1, CAPN7, HMGB2, MYOCOS, DDR2,
RNF24, CORO6, POU2AF3, TSC22D2, GCOM1, ABHD15, EMCN, ZNF581, SLC22A25, HEPACAM, CPO, PODN, ARSJ, GCM1, PDCD7, GUCD1, GUCA1A, DENND4A, SIGLEC9, TRIM42, PDGFA, GYPE, SOX30, EVPL, DOK1,
CFAP45, IL6, MAPRE1, PAGE4, RS1, GPR132, ARHGAP6, LOC124906892, CHCHD7, ZNF692, AMHR2, IRF8, PCDHGB5, SLC22A16, RAD21L1, OXGR1, DENR, LY6S, EPS8L3, GCGR, THBD, GABPB1, RUNX1, CAMK2B, FGL2,
SLC25A40
